Organism: Homo sapiens
Source: Enrichr library Gene Perturbations from GEO
Set type: genes differentially expressed after knockdown, knockout, mutation or overexpression of the named gene
Resource: http://www.ncbi.nlm.nih.gov/geo/

Up-regulated or higher (406):
AATF, ABCE1, ABHD17A, ACTB, ADI1, ADRM1, AGO2, AHSA1, AKAP1, ALDH18A1, ALG6, ALKBH5, AMD1, ANXA7, AP2M1, AP2S1, ARCN1, ARMC1, ARPC1A, ASNSD1, ATP5F1D, ATP6AP1, ATP6V0B, BABAM1, BAG3,
BCAP31, BCCIP, BCLAF1, BEX1, BEX5, BOD1, BOP1, BTBD1, BUB3, BZW1, C19orf48P, C19orf53, C6orf62, CALR, CAPNS1, CASC3, CBX6, CCDC117, CCDC6, CCDC86, CCNG1, CCT2, CCT3, CCT6A, CCT7,
CD320, CD81, CDC20, CDC37, CDC42EP1, CDIPT, CDK1, CDK2AP1, CEBPZ, CERS2, CHCHD1, CHORDC1, CHTOP, CISD1, CKS2, CLPTM1, CMSS1, COPS3, COX6B1, CPNE3, CS, CTR9, CYC1, DARS1, DCXR,
DDX1, DDX18, DDX21, DDX39A, DDX39B, DDX3X, DEGS1, DEK, DENND6A, DENR, DEPDC1, DHX15, DHX9, DKC1, DNAJA1, DNAJB1, DNMT1, DNTTIP2, DYNLL1, EBPL, ECHS1, EEF2, EIF1AX, EIF3A, EIF3CL,
EIF3G, EIF3K, EIF4A3, EIF4G1, EIF4H, EIF5, ELOF1, FABP5, FAM217B, FARSA, FBL, FEN1, FGF13, FLNA, FOXC1, FSAF1, FTL, GHITM, GJA1, GMNN, GNG10, GNPAT, GPI, GPX1, GRWD1,
GSTO1, GTF3C6, HAT1, HEATR1, HLTF, HMGN2, HMGN3, HNRNPAB, HNRNPC, HNRNPDL, HNRNPH3, HNRNPK, HNRNPM, HNRNPUL1, HOXA10, HOXA13, HOXA5, HOXA9, HOXC6, HOXD13, HSD17B10, HSPA1B, HSPA5, HSPA8, HSPH1,
HTATSF1, IFRD2, ILF2, ILF3, IMP3, INTS13, IPO7, IRAK1, ITGAE, JTB, KARS1, KDELR1, KIF11, KIF4A, KIFBP, KLHL15, KPNB1, KRT10, LAP3, LAPTM4A, LAPTM4B, LBR, LEMD3, LIN7C, LMNB2,
LSM14A, LSM4, LSM7, MAP2K2, MARCKSL1, MAT2A, MCM3, MCM7, MEA1, MICOS13, MKNK2, MLEC, MMADHC, MMGT1, MORF4L1, MRFAP1L1, MRPL15, MRPL3, MRPL34, MRPL37, MRPL4, MRPL50, MRPS24, MT-ND2, MTDH,
MTHFD1, MYDGF, NAP1L1, NAP1L3, NCOA4, NDUFA11, NDUFA13, NDUFA3, NDUFA8, NDUFB11, NDUFB9, NDUFS3, NOB1, NOC3L, NOL11, NOLC1, NONO, NOP53, NOP58, NPTN, NR2F1, NUDT19, NUP35, NUS1, OAT,
OAZ1, P4HB, PA2G4, PABPC4, PAFAH1B3, PAK1IP1, PCBP1, PCDH9, PCGF6, PEBP1, PFDN2, PGRMC1, PHEX-AS1, PIGY, PIN1, PITPNB, PKD1P1, POLD1, POLR2E, POLR2I, POM121C, PPA1, PPAN, PPIF, PPP1CC,
PPP1R8, PPRC1, PRDX2, PRDX3, PRDX4, PRMT1, PRMT5, PRMT6, PRPF19, PRPF8, PRPS1, PSMB5, PSMC1, PSMC3, PSMC4, PSMC5, PSMD1, PSMD10, PSMD14, PSMD8, PTBP1, PTS, PUF60, RAB5IF, RABAC1,
RABGGTB, RANGAP1, RAP1B, RARS1, RBBP7, RBM12, RBM22, RBM4, RBMX, RCN2, RGPD8, RNF138, RNF20, RPIA, RPL13A, RPL13AP6, RPL18AP3, RPL28, RPL36, RPS11, RPS15, RPS16, RPS19, RPS5, RPS9,
RRAGA, RRM1, RRM2, RRS1, RUVBL2, SAR1A, SBDS, SEC24C, SEC31B, SEC61A1, SELENOK, SELENOS, SF3B2, SF3B4, SFPQ, SH3GL1, SIRT1, SLC1A5, SLC25A6, SLC6A8, SLIRP, SMC4, SMIM15, SNAI2, SNHG1,
SNHG16, SNRPB, SNRPD2, SOX9, SPCS1, SPCS2P4, SRM, SRP14, SRP68, SRSF1, SRSF2, SRSF7, SSNA1, ST13, STARD7, STIP1, SYNGR2, SYPL1, TALDO1, TCP1, TDP2, TIMM50, TM2D2, TM9SF2, TM9SF3,
TMED2, TMEM147, TMEM183BP, TMSB15A, TMX1, TMX2, TOMM40, TOP1, TRA2B, TRAM1, TRAPPC5, TRAPPC8, TRIAP1, TRIM28, TRIR, TRMT112, TTLL12, TUBB, TUBB4B, TUSC1, TXNDC5, UBA1, UBA2, UBA52, UBE2A,
UBE2C, UBE2S, UBL5, UBP1, UCHL3, UFD1, UHRF1, UNG, UQCR11, UQCRC1, UQCRFS1, VAMP7, VBP1, VCP, VDAC2, VIM, VMA21, VPS26A, XAGE1B, XIST, YTHDF2, YWHAB, YWHAG, YWHAQ, ZBTB18,
ZDHHC16, ZIC2, ZMPSTE24, ZNF146, ZNF503, ZWINT

Down-regulated or lower (194):
MT-ND3, SLC39A10, RPSA, RPL39, FDFT1, MGST2, PRTFDC1, DSP, RPL5, VDAC1, EEF1B2, UBB, SLAIN1, MT-CO2, SDCBP, RPS26, LUZP6, PARK7, PDIA6, NT5C3B, DHX40, HMGN1, RPS13, HLA-C, ACLY,
TXN, RPL11, IRF2BPL, RPL19, CALCB, TMSB10, NME1-NME2, TMED8, SPARC, AKR1B1, RPS3A, PKM, EEF1A1, SEPHS2, MAGED1, MT-CO1, RPL26, GAPDH, RPS23, EOLA1, DBI, RPS17, ACTG1, ATP5F1C, SUMO4,
DDB1, ARPC3, MCUB, PDLIM1, SNHG6, TPT1, GLA, MT-ATP6, RPL23A, IDI1, ARPC2, UCHL1, MT-CO3, RPS2, RPL26L1, MDK, ABRACL, COX7C, CYSTM1, RPL8, NOP10, RPS29, KCTD12, RPL34, NXN,
MLLT11, RPL21, CSRP2, PCOLCE2, RNF128, RPL4, CPE, CSDE1, HSD17B7, CD63, RPL38, RNASEK, TOMM7, BEX3, COX8A, ASNS, DDIT4, MGARP, TMEM69, EOLA2, PSAT1, RPS18, GDI2, TUBA1B, PPIA,
GTF3A, TUBA1A, RPS21, RPL12, RPL36A, IARS2, RPLP0, GTPBP4, QPRT, RPL32, INSIG1, RPL6, PSIP1, DCAF6, DARS2, SCRN1, MT-ND4, CCDC51, EEF1A2, SLBP, IARS1, NUF2, EIF1, SMIM10L2B, RPL27,
TUBB2B, NME4, RPL36AL, LDHB, RAN, RPL7A, RPL37A, MXRA7, ANXA2, LDHA, HSPA4L, SERPINF1, EEF1A1P9, MSMO1, PGM1, ACADM, PMAIP1, POLR2G, TUBA1C, CDKN2A, SNRPG, SDHAP1, H2AZ1, RPL29, SEC11A,
RPL3, CKB, SNRPA1, FAM216A, RPS4X, GCSHP5, CRYZ, FTH1P5, HSPB1, SLC25A5, KIAA1191, IGFBP2, RPS3, PARP1, RPL9, UQCRH, RPL30, MIF, C1QBP, GPX3, UCP2, GNB1, RPS7, STUB1, PHGDH,
ATP6V0E2, EEF1G, SRP9, PRDX1, RPL7, RPL41, RPS27, FKBP1B, TSPAN13, PRAME, RPS20, ATF4, CITED1, PLAT, NEDD8, SLC25A1, GNE, RPS14P3, NMU

Set: PSIP1 KD human GSE3485 sample 276
Study: GSE3485
